Organism: Homo sapiens
Source: Enrichr library LINCS L1000 Chem Pert Consensus Sigs
Set type: genes differentially expressed after treatment with a drug or compound
Resource: https://maayanlab.cloud/sigcom-lincs/#/Download

Up-regulated or higher (247):
SPIN1, GNA11, GPM6A, FGFR4, RNFT1, HOPX, COMMD8, DCUN1D4, APOC2, APOA1, CLDN10, OLFML3, SFTPA2, SDC2, KRAS, MAB21L2, LBH, KIF20A, LMNB1, GSTO1, LAPTM4B, MGP, SLC47A1, ABHD6, ARL5A,
ARHGDIB, ALOX5AP, DKK1, GPR37, HIPK3, GUCY1A1, LTBP1, ATP6V1D, TFPI, RESF1, ESR1, CD59, NMI, AREG, PNMA1, CXCL10, GIMAP4, LMO2, MS4A4A, TSPAN5, BCHE, F2RL1, SAP30, EIF1AY, PEG3,
DCK, CKS2, PTX3, RPL36, SIVA1, DNAAF2, SNX11, ATG5, MS4A6A, MEX3D, PODXL, MREG, NRGN, FBXO3, TRPS1, SLC1A3, ELANE, MICAL2, PLEKHF2, HSD17B2, LYN, TPSB2, CDH11, SATB2, ERGIC2,
TREM2, TIMM8B, MRPL15, SELENOP, PSMD10, IDS, DPYD, TEX30, CD53, MRFAP1L1, LYPLA1, BAG2, CASP8, TFEC, GIMAP6, PRKCB, TCEAL1, ASF1A, ADAM28, LY86, MERTK, APOA2, APOC1, RNASE1, SERPINH1,
BBOX1, SPON1, CDC42, NLK, ACSL5, TWSG1, JPT1, PSMA6, EIF5, IFT25, CGRRF1, RNASE6, MDK, HPGD, GPER1, ENC1, RTP4, APLP2, RPRD1A, GUCY1B1, PLAC8, PLOD2, CHIC2, GCA, STAP2,
RANBP9, GLUD2, RASL11B, BARD1, CPVL, PLAAT4, MFHAS1, HOXA5, LST1, PDLIM3, TMEM176A, PSMC6, RNF138, GPX7, GADD45GIP1, TRAPPC3, LMO4, GTPBP8, F13A1, TIMM9, ADAT1, SLBP, LY75, MED21, GBA3,
S100A9, TXN, GLIPR1, WT1, STK17A, GASK1B, S100A2, SPINK1, DAAM1, SLCO2B1, RBX1, NSG1, SEH1L, RBMS1, ECI2, SUMO3, VSIG4, FABP7, BAZ1A, ARPC5L, KRT8, RGS4, HOXB2, YWHAH, RBP1,
SLC2A5, SELENOT, TYROBP, CLDN8, SLC15A2, TMX1, S100A8, SMYD2, GCHFR, PSMA3, HS3ST1, DCPH1, PAK1, DHRS9, EMX2, TFF3, ZNF586, APOM, NFATC3, NT5E, AGT, TIPARP, CTSH, ACTB, CTSZ,
ZNHIT3, DIRAS3, MRPS2, SPINK2, CXCR4, CREB1, AMIGO2, ANXA4, ISOC1, MED28, COL5A2, TTR, LMO3, PDGFRA, PRPS2, S100A14, RANBP1, SPATS2L, TFAM, MGAT2, TMEM126B, TMEM176B, MRTO4, AK4, CXCL14,
TPSAB1, EPHA4, TXNDC9, TDO2, EXOC5, FGFR3, GATM, IL17RB, CHI3L1, PUF60, PDCD10, AIF1, TACSTD2, PLAU, MAMLD1, SERPINA1, FABP1, CDC20, LRRC17, CDKN3, HNMT, SCRG1

Down-regulated or lower (242):
ABCA2, ABCC1, ACADVL, ACKR1, ACOT9, ADH1B, AKAP12, AKR1B1, AKR1C1, AKR1C2, ALDH7A1, ANXA3, AOC3, APOLD1, ARG2, ARNT2, ASAP2, ATP1B3, ATP9A, AUTS2, BCAM, BIRC3, CALCOCO1, CAV1, CAV2,
CD44, CD74, CDKN1A, CFD, CHMP2A, CHMP4A, CHRDL1, CHST15, CIRBP, COCH, COL9A3, COPA, COQ8A, CPB1, CPE, CPS1, CPT1A, CRISP3, CRISPLD2, CSGALNACT1, CSTA, CTH, CXCL1, CXCL5, CYB5R3,
CYFIP2, DBN1, DDIT4, DEGS1, DIAPH2, DIPK1A, DLD, EEF1A2, EGFL6, EHD2, EIF4B, EIF5A, EPB41L1, EPHX1, ERBB3, EXT1, FADS3, FAM50A, FASN, FBXO11, FHL1, FZD10, GABARAPL1, GABRE, GANAB,
GDI1, GPATCH8, GPI, GPRC5A, GRB7, GRINA, HILPDA, HLA-DPA1, HLA-DPB1, HLA-DRA, HMGA1, HOMER2, HSPA6, HSPG2, ID1, IGF2BP3, IGLL1, IGSF3, IL32, IL6, IRS2, ISL1, ITGA7, ITGB1BP1, ITIH5,
JAK1, JCHAIN, KCNK3, KDELR3, KLHL24, KLK2, KRT13, KRT14, L1CAM, LAMA4, LAMB1, LEF1, LEPR, LGALS3BP, LGR5, LHFPL6, LTBP4, LUM, MAGEA3, MAGEA4, MAGEA6, MAGED2, MAL, MAOA, MARK4,
MCAM, MCOLN1, MGLL, MICAL1, MID1, MID1IP1, MLPH, MMD, MMP3, MOAP1, MSLN, MSMB, MYH10, NBEA, NBL1, NCAM1, NCAPD2, NDRG1, NEFH, NGFR, NID2, NKX3-1, NPDC1, NR3C1, NUCB1,
OGDH, OLFML2A, P3H2, PCMTD2, PCNA, PDE4A, PDE4B, PDE8B, PDK4, PDZD8, PFKFB3, PFKM, PIEZO2, PIK3C2B, PITPNC1, PLEKHA5, PLIN2, PNKP, POMZP3, PRCP, PRKCSH, PRUNE2, RABAC1, RABEP2, RELB,
RETREG1, RGS1, RGS5, RNF187, ROBO1, RPS6KA2, RTN2, RUNX3, RYR1, S100P, SAT1, SCD, SCNN1A, SELE, SEMA3C, SERINC5, SFRP1, SFRP4, SH3BP4, SH3BP5, SHC1, SIDT2, SLC12A2, SLC16A6, SLC1A4,
SLC2A3, SLC6A8, SLC7A5, SMC1A, SOCS2, SORBS1, SORBS2, SPOCK1, SQSTM1, SRD5A1, SRPX, SSBP2, STC2, STK10, STK39, SYNPO, TAC1, TACC2, TARBP1, TBC1D4, TBX3, TCL1A, TFPI2, TGFA, TGFBI,
TGM2, TIAM1, TIMP4, TLN1, TM9SF3, TMSB15A, TPM2, TSPAN13, TSPAN7, UST, VAMP1, VAT1, VWF, WDR45, WIPI1, WWOX, ZNF423

Gene set: Tacrine
